Organism: Homo sapiens
Source: Enrichr library LINCS L1000 Chem Pert
Set type: genes differentially expressed after treatment with a drug or compound
Resource: https://clue.io/

Up-regulated or higher (48):
DUSP6, DICER1, TAF6, NBR1, FOXC2, FOXM1, IREB2, PRPSAP2, IFT81, NREP, PRPF4, KCTD12, CTAGE1, TCP10L3, ADRA1A, HAVCR1, NRP1, ATP6V0B, PDE4DIP, MEIS3P1, CD40, PAK1, PPP2R5A, HUS1, MTMR7,
NCR3, CTRB2, SYNRG, MAP2K2, PATJ, ATP2B1, ITGA2B, KDM5B, FGF18, HTR5A, NR3C1, HSPG2, PPIC, MLEC, DTNA, ELOVL6, ETV2, GABPB1, RBKS, DDX28, BET1, TOX4, ANGEL2

Down-regulated or lower (42):
ADCY2, AGXT, ALMS1, APOC4, APOE, AQP4, ASGR2, BRCA2, C14orf93, CA7, CBFB, CD7, CHI3L1, COL8A1, DCTD, DENR, DHRS2, DNAJC4, DPYD, ELAVL4, ESRRA, FAM120A, FAM222B, HEATR1, HEG1,
HHEX, HMBS, MYDGF, NPR2, NPRL3, PLXNA1, PRB1, PSMC6, PTGS1, PUM2, PVRIG, RMC1, RPL18, SIKE1, SLC14A2, SOS2, ZNF175

Gene set: CPC006 RMUGS 6H-ncgc00165289-01-0.35
